Organism: Homo sapiens
Source: Harmonizome dataset Carcinogenome Chemical Perturbation Carcinogenicity Signatures
Set type: small molecule perturbation
Association: gene-small molecule perturbation associations by differential expression of gene following small molecule perturbation
Measurement: gene expression by L1000 assay

Increased expression (41):
WDR7, P4HTM, EPHB2, ALDOC, EZH2, PSMB8, PPARG, NUDT9, APBB2, IKBKE, PMM2, HLA-DRA, UBE2A, CHN1, EPHA3, GNAI1, NMU, SSBP2, KIF20A, PLA2G4A, TLR4, TBP, CLPX, IFNAR1, CHEK2,
RPGR, SUPV3L1, VPS28, ADSL, PES1, CIAO3, FAM204A, NKRF, MYOZ3, WDTC1, TENT4A, PRR14L, RAD54L, SLC17A6, PITX2, SRC

Decreased expression (24):
- VAT1 (vesicle amine transport 1)
- USP6NL (USP6 N-terminal like)
- TLCD3A (TLC domain containing 3A)
- PECR (peroxisomal trans-2-enoyl-CoA reductase)
- MAP7 (microtubule associated protein 7)
- LDHD (lactate dehydrogenase D)
- ICAM3 (intercellular adhesion molecule 3)
- ARID5B (AT-rich interaction domain 5B)
- NR2F6 (nuclear receptor subfamily 2 group F member 6)
- TOR1A (torsin family 1 member A)
- CLIC4 (CLIC family member 4)
- CCNB2 (cyclin B2)
- RNF167 (ring finger protein 167)
- MALT1 (MALT1 paracaspase)
- AZGP1 (alpha-2-glycoprotein 1, zinc-binding)
- WASHC4 (WASH complex subunit 4)
- ALDH7A1 (aldehyde dehydrogenase 7 family member A1)
- SLC7A5 (solute carrier family 7 member 5)
- PRR7 (proline rich 7, synaptic)
- CCNB1 (cyclin B1)
- DNAJB6 (DnaJ heat shock protein family (Hsp40) member B6)
- TOP6BL (TOP6B like initiator of meiotic double strand breaks)
- CPNE3 (copine 3)
- DDA1 (DET1 and DDB1 associated 1)

Set: CRCGN008_HEPG2_24H:B20
2,4-dimethoxyaniline.hcl 20.2 um perturbation at 24 h in HEPG2 (Carcinogenome)
